Gene set: CPC006 HA1E 6H-arp 101-10.0
Species: Homo sapiens
Database: Enrichr library LINCS L1000 Chem Pert
Set type: genes differentially expressed after treatment with a drug or compound
Resource: https://clue.io/

Up-regulated or higher (88):
- EHD2 (EH domain containing 2)
- WASHC3 (WASH complex subunit 3)
- KIR2DS5 (killer cell immunoglobulin like receptor, two Ig domains and short cytoplasmic tail 5)
- MBNL2 (muscleblind like splicing regulator 2)
- TMEM258 (transmembrane protein 258)
- DICER1 (dicer 1, ribonuclease III)
- PSMB4 (proteasome 20S subunit beta 4)
- TANK (TRAF family member associated NFKB activator)
- SIRT3 (sirtuin 3)
- COLGALT2 (collagen beta(1-O)galactosyltransferase 2)
- HSPH1 (heat shock protein family H (Hsp110) member 1)
- CD300A (CD300a molecule)
- JMJD7 (jumonji domain containing 7)
- ANAPC13 (anaphase promoting complex subunit 13)
- NOTCH1 (notch receptor 1)
- APC2 (APC regulator of Wnt signaling pathway 2)
- GRN (granulin precursor)
- CHD1L (chromodomain helicase DNA binding protein 1 like)
- IGFALS (insulin like growth factor binding protein acid labile subunit)
- TIMCC (TIM double twin CX3C motif chaperone)
- RHOV (ras homolog family member V)
- ZC3H7B (zinc finger CCCH-type containing 7B)
- BIRC2 (baculoviral IAP repeat containing 2)
- NPHS1 (NPHS1 adhesion molecule, nephrin)
- JPT2 (Jupiter microtubule associated homolog 2)
- CCDC144A (coiled-coil domain containing 144A)
- ARHGAP22 (Rho GTPase activating protein 22)
- GHR (growth hormone receptor)
- CRELD2 (CRELD disulfide isomerase 2)
- P2RY13 (purinergic receptor P2Y13)
- JUN (Jun proto-oncogene, AP-1 transcription factor subunit)
- HNRNPA3 (heterogeneous nuclear ribonucleoprotein A3)
- IGF2R (insulin like growth factor 2 receptor)
- RFX5 (regulatory factor X5)
- ABCA4 (ATP binding cassette subfamily A member 4)
- PHKA1 (phosphorylase kinase regulatory subunit alpha 1)
- CD55 (CD55 molecule (Cromer blood group))
- PAX4 (paired box 4)
- DNASE2 (deoxyribonuclease 2, lysosomal)
- AASS (aminoadipate-semialdehyde synthase)
- RRN3 (RNA polymerase I transcription factor RRN3)
- PTK2B (protein tyrosine kinase 2 beta)
- C19orf53 (chromosome 19 open reading frame 53)
- UGT8 (UDP glycosyltransferase 8)
- ERAL1 (Era like 12S mitochondrial rRNA chaperone 1)
- STIMATE (STIM activating enhancer)
- KRT12 (keratin 12)
- ARHGAP19 (Rho GTPase activating protein 19)
- ALDH6A1 (aldehyde dehydrogenase 6 family member A1)
- PLS1 (plastin 1)
- BRAP (BRCA1 associated protein)
- SLC75A1 (solute carrier family 75 member 1)
- ZNF148 (zinc finger protein 148)
- PPM1G (protein phosphatase, Mg2+/Mn2+ dependent 1G)
- CETN1 (centrin 1)
- ATAD2 (ATPase family AAA domain containing 2)
- TLCD3A (TLC domain containing 3A)
- TCP11L1 (t-complex 11 like 1)
- FAM135A (family with sequence similarity 135 member A)
- EIF3M (eukaryotic translation initiation factor 3 subunit M)
- ADH5 (alcohol dehydrogenase 5 (class III), chi polypeptide)
- DCK (deoxycytidine kinase)
- GADD45B (growth arrest and DNA damage inducible beta)
- FOXG1 (forkhead box G1)
- FLJ42627 (uncharacterized LOC645644)
- RNASET2 (ribonuclease T2)
- NKAPD1 (NKAP domain containing 1)
- ZZEF1 (zinc finger ZZ-type and EF-hand domain containing 1)
- ERG (ETS transcription factor ERG)
- IGHM (immunoglobulin heavy constant mu)
- ARHGEF6 (Rac/Cdc42 guanine nucleotide exchange factor 6)
- MOG (myelin oligodendrocyte glycoprotein)
- HSP90B1 (heat shock protein 90 beta family member 1)
- CPD (carboxypeptidase D)
- PLCE1 (phospholipase C epsilon 1)
- CEP76 (centrosomal protein 76)
- GTF2H3 (general transcription factor IIH subunit 3)
- DCAF11 (DDB1 and CUL4 associated factor 11)
- CRY2 (cryptochrome circadian regulator 2)
- FAIM (Fas apoptotic inhibitory molecule)
- KRT13 (keratin 13)
- USP15 (ubiquitin specific peptidase 15)
- BRD3OS (BRD3 opposite strand)
- MPC2 (mitochondrial pyruvate carrier 2)
- DBP (D-box binding PAR bZIP transcription factor)
- APOOL (apolipoprotein O like)
- CACNA1G (calcium voltage-gated channel subunit alpha1 G)
- GJB5 (gap junction protein beta 5)

Down-regulated or lower (41):
- ABCE1 (ATP binding cassette subfamily E member 1)
- AP1M2 (adaptor related protein complex 1 subunit mu 2)
- ARHGAP25 (Rho GTPase activating protein 25)
- ARID5B (AT-rich interaction domain 5B)
- ASB1 (ankyrin repeat and SOCS box containing 1)
- ATP2B1 (ATPase plasma membrane Ca2+ transporting 1)
- ATXN1 (ataxin 1)
- CDC14B (cell division cycle 14B)
- CLEC7A (C-type lectin domain containing 7A)
- CWC25 (CWC25 spliceosome associated protein)
- DAXX (death domain associated protein)
- DDX3X (DEAD-box helicase 3 X-linked)
- DEGS1 (delta 4-desaturase, sphingolipid 1)
- EGFR (epidermal growth factor receptor)
- EIF5A (eukaryotic translation initiation factor 5A)
- ENPP1 (ectonucleotide pyrophosphatase/phosphodiesterase 1)
- FERMT2 (FERM domain containing kindlin 2)
- FGA (fibrinogen alpha chain)
- FUBP1 (far upstream element binding protein 1)
- GABRR2 (gamma-aminobutyric acid type A receptor subunit rho2)
- GFPT2 (glutamine--fructose-6-phosphate transaminase 2)
- GPD2 (glycerol-3-phosphate dehydrogenase 2)
- H2AC8 (H2A clustered histone 8)
- HLA-DRA (major histocompatibility complex, class II, DR alpha)
- HROB (homologous recombination factor with OB-fold)
- ITGB5 (integrin subunit beta 5)
- KCNK5 (potassium two pore domain channel subfamily K member 5)
- LPGAT1 (lysophosphatidylglycerol acyltransferase 1)
- LSR (lipolysis stimulated lipoprotein receptor)
- MAPKAPK2 (MAPK activated protein kinase 2)
- MYL9 (myosin light chain 9)
- NENF (neudesin neurotrophic factor)
- NUS1P3 (NUS1 pseudogene 3)
- PRUNE1 (prune exopolyphosphatase 1)
- PSMD9 (proteasome 26S subunit, non-ATPase 9)
- PSME2 (proteasome activator subunit 2)
- RECK (reversion inducing cysteine rich protein with kazal motifs)
- RPN1 (ribophorin I)
- STAT5B (signal transducer and activator of transcription 5B)
- TIPARP (TCDD inducible poly(ADP-ribose) polymerase)
- TP53BP1 (tumor protein p53 binding protein 1)
